Gene set: CPC006 SW620 6H-gw 843682x-10.0
Species: Homo sapiens
Database: Enrichr library LINCS L1000 Chem Pert
Set type: genes differentially expressed after treatment with a drug or compound
Resource: https://clue.io/

Up-regulated or higher (63):
- ABCC5 (ATP binding cassette subfamily C member 5)
- ABI2 (abl interactor 2)
- ACTG1 (actin gamma 1)
- ADM (adrenomedullin)
- AKAP13 (A-kinase anchoring protein 13)
- APBA1 (amyloid beta precursor protein binding family A member 1)
- AQP7 (aquaporin 7)
- ASRGL1 (asparaginase and isoaspartyl peptidase 1)
- ATP6V0A1 (ATPase H+ transporting V0 subunit a1)
- ATRAID (all-trans retinoic acid induced differentiation factor)
- BAX (BCL2 associated X, apoptosis regulator)
- BMP7 (bone morphogenetic protein 7)
- BZW1 (basic leucine zipper and W2 domains 1)
- C6orf62 (chromosome 6 open reading frame 62)
- CCNB1 (cyclin B1)
- CDC40 (cell division cycle 40)
- CDC42EP4 (CDC42 effector protein 4)
- CDH3 (cadherin 3)
- CEP170 (centrosomal protein 170)
- CFLAR (CASP8 and FADD like apoptosis regulator)
- CHP2 (calcineurin like EF-hand protein 2)
- CMPK1 (cytidine/uridine monophosphate kinase 1)
- COG7 (component of oligomeric golgi complex 7)
- COL4A3 (collagen type IV alpha 3 chain)
- COMMD8 (COMM domain containing 8)
- CPNE3 (copine 3)
- CUL5 (cullin 5)
- CYLD (CYLD lysine 63 deubiquitinase)
- DDX31 (DEAD-box helicase 31)
- DOCK6 (dedicator of cytokinesis 6)
- EDEM2 (ER degradation enhancing alpha-mannosidase like protein 2)
- EFNB2 (ephrin B2)
- ELAC2 (elaC ribonuclease Z 2)
- EPS8L2 (EPS8 signaling adaptor L2)
- FAM149B1 (family with sequence similarity 149 member B1)
- GOLGA2 (golgin A2)
- GULP1 (GULP PTB domain containing engulfment adaptor 1)
- GYG2 (glycogenin 2)
- H2BC8 (H2B clustered histone 8)
- HGF (hepatocyte growth factor)
- ITCH (itchy E3 ubiquitin protein ligase)
- KLF9 (KLF transcription factor 9)
- KRT16 (keratin 16)
- LDAH (lipid droplet associated hydrolase)
- MAN2B1 (mannosidase alpha class 2B member 1)
- MELK (maternal embryonic leucine zipper kinase)
- METRN (meteorin, glial cell differentiation regulator)
- MLEC (malectin)
- MRPS16 (mitochondrial ribosomal protein S16)
- NCK1 (NCK adaptor protein 1)
- NUP214 (nucleoporin 214)
- OTUB1 (OTU deubiquitinase, ubiquitin aldehyde binding 1)
- PDGFRA (platelet derived growth factor receptor alpha)
- PPCDC (phosphopantothenoylcysteine decarboxylase)
- PTN (pleiotrophin)
- PTPN21 (protein tyrosine phosphatase non-receptor type 21)
- RBM48 (RNA binding motif protein 48)
- SLC19A4P (solute carrier family 19 member 4, pseudogene)
- STK38 (serine/threonine kinase 38)
- TBX10 (T-box transcription factor 10)
- TEX41 (testis expressed 41)
- TSPOAP1 (TSPO associated protein 1)
- WWC2 (WW and C2 domain containing 2)

Down-regulated or lower (46):
NXT1 CDKL3 HLA-DQB1 ALDOA RMC1 DRD1 ABHD5 ARID1A ARL2BP RALGDS CIB2 FDPS GP2 LCK ACRV1 DNAJB6 CD40 ALDH3B1 CLN5 ALDH6A1 NPM1 CLPP ACKR4 DHX38 GNL3L
HRH3 APOC4 CAPN1 ASGR2 DAXX ANAPC5 ACOX1 PPP1CA CUL5 ASPH AMOT HTR3A KIF22 FGA NPRL3 G3BP2 ACO2 NAV2 ZNF91 EPB41L1 PYCR3
